PRKCZ knockdown 96h HA1E
Homo sapiens, Enrichr library L1000 Kinase and GPCR Perturbations

Set type: genes differentially expressed after knockdown, knockout, mutation or overexpression of the named gene
Resource: https://clue.io/

Up-regulated or higher (300):
SLC1A2, SLC6A1, DGKI, MAP3K20, C5AR2, KIF3B, NSUN7, FUT5, LOC400084, SUPT5H, POLG, GPS1, CALHM2, PLIN1, LAGE3, LMAN1, ANKRD6, LOC100134713, DYRK1B, LY6G6E, TAS2R1, MED8, CPLANE1, RAP1GAP, POM121,
TRADD, LINC00115, ZFAND3, CMKLR2, GPR45, LAT2, CAMTA2, SEMA7A, LOC100508797, KNL1, STEAP1, KCNA10, IL13RA1, HES2, TTTY2, ERC2-IT1, SYCE1L, MAGEF1, SLC26A6, SH2B3, CCNP, OSBP, SYT13, PDCD1, SPACA1,
RAB7A, CEBPD, GNB5, COL14A1, MBNL2, FAM204A, LUZP1, SCN10A, TEC, MAPK4, EEF1A1, CAPN10, ARMH3, RIMS2, KLHL21, QTGAL, DTNB, PCDHA2, PDX1, TMEM74B, RBM15B, DDA1, RRP12, ERBB3, EMX1,
CRYAA, TMPRSS6, FLJ20712, NUFIP1, TPT1, ESR2, RANBP1, PDE7B, ZNF287, PDPK1, PPFIA3, ETNPPL, NDUFAF5, RPL13, PAXIP1, HOXA4, FEZ2, PROZ, ZBTB14, CNOT8, DLGAP4, EFNB1, RARS2, KLHDC10, WRN,
RPS24, ZNF354A, SH3BP4, CHRND, MLXIPL, GGA2, MEF2D, EIF3M, MGC2889, STRN4, SUGP1, L3MBTL1, TLL1, HCG4, GAPDH, MLST8, SERPINF2, HTR5A, SMIM14, ZNF576, SLC7A2, DOCK5, DCHS2, APOA1, TRMU,
ANKRD13C-DT, SMIM7, KATNB1, DDIT3, MRPL4, GPSM3, RPS6, ZFTA, KIAA1654, IST1, RPS16, OR3A2, OBP2A, PPM1A, CEP76, ADRA1A, SMAP1, CRYBG3, MYCNOS, CLDN14, NHEJ1, RREB1, THAP9, MAU2, HRH4,
NR6A1, CCNE2, HECW1, NBR2, RPL18, ZBTB40, FETUB, TSPAN2, FLJ13224, BTRC, SLC2A9, STATH, GFM1, GEMIN7, CD101, USE1, ENGASE, LTA, SPO11, ELL, TSHZ2, CACNA2D1, APEX2, GFRA4, RBM17,
STAR, ADAP1, ATP2B3, TP53I11, TBC1D22B, DHODH, C11orf58, TLR3, NUDT3, ATPAF2, ATP6V1F, N4BP1, MDM2, RPL23A, RPS3A, BICRA, AGBL3, RAB17, MAST2, ZNF771, PLCG2, MTMR10, CDH3, MRM3, PFDN6,
FADS3, ST3GAL2, TAAR5, PMFBP1, IL22, MAPK11, FCGR1A, CEBPB, HRH2, PTPN1, CD52, TDRD1, TRBV10-2, MRPS12, PTP4A1, ACVR1B, FBXO4, LEP, STRADA, KIF5C, H4C7, TRPV5, GKN1, NEUROG3, RPE65,
FSCN2, SCARB1, DOP1A, NEUROD6, DOCK6, IL1R2, SLC25A30, ZFC3H1, FDXR, PSG7, PRPF31, PDE1C, OR7C1, MYO15A, DRICH1, RNASEL, SIGLEC8, ZNF778, MCF2, HPS1, RAC1, FAM76A, GUCY2F, LOC441204, KRT19P2,
COL4A4, NPY4R, POU2F2, WIPI2, ARHGAP32, SLC22A7, FOXJ1, DIS3, MAML3, RPL30, PLEK, BBC3, CARF, IKBKB, SAYSD1, ALG13, TRIM26, CDC40, ESRRA, NOX3, C2CD3, HPS6, CIITA, RNF6, CRELD1,
FGF23, AAK1, AAAS, ZNF391, RAPGEF3, NKIRAS2, ZFPL1, RPL7, ZNF205-AS1, GRIP2, RPS28, MYL4, HCFC1, CNOT4, IL3RA, SARDH, CHRNA2, MRPL19, GTPBP1, PRB3, VPS53, MUC6, MACIR, RAPGEF1, MTUS2

Down-regulated or lower (300):
AASDHPPT, ABCD2, ACAP1, ACHE, ACTR1B, ADAM17, ADAM19, ADAM2, ADAMTS8, ADAMTSL3, ADCYAP1R1, ADRA1D, AGRN, AIRE, ANKRD2, AP4S1, APPBP2, ARHGAP1, ASCL3, ATF7IP, ATG16L1, ATP5F1D, B4GALNT1, BLVRA, BPHL,
C2CD5, CAND2, CARD10, CASR, CBLN1, CCDC144A, CCDC28B, CCN1, CCN2, CDC25A, CDC6, CDH16, CDK13, CDK16, CDK5RAP2, CELA2A, CETN1, CHAF1B, CHRNA6, CHRNE, CHST10, CHTOP, CKAP4, CKAP5, CLDN16,
CLDN9, CLIC4, CLN6, CLSTN1, CMA1, CNGB3, CRACDL, CRYBB3, CRYGC, CSNK1G3, CT55, CTRB2, CTRL, CZIB, DAPP1, DCAF8, DDAH1, DDX31, DGCR6L, DGUOK, DHCR24, DND1, DNM1, DNM2, DSTNP2,
DUT, DYNC1I2, EEF1AKMT2, EEF1G, EFCAB6, EFS, EMID1, ERGIC3, EWSR1, EXD3, FAM149A, FAM149B1, FBXL2, FGF3, FIRRM, FIS1, FOXE3, FOXM1, FSCN3, FSTL1, FTH1P5, FXN, GCLM, GDAP1L1, GGTLC2,
GINS3, GLCE, GNAO1, GNG10, GPBP1L1, GPN2, GSN-AS1, GSTT4, H3-4, HAND2-AS1, HAP1, HERC3, HMGB1, HOXA11, HOXD9, HRAS, HTR1D, HTR1F, IFNB1, IGHG1, IKZF4, IL21R, ITPA, KAZN, KCNAB3,
KCNN1, KDM3B, KIDINS220, KIR2DL1, KIR2DL2, KIR2DS1, KRR1, KRT3, KRT8P12, KRT9, LARGE1, LHX5, LINC00328, LOC100129648, LOC100130741, LRCH3, LSS, LZTS1, MAGED1, MAP1A, MAP3K12, MED31, MIA2, MIS18A, MOS,
MROH9, MS4A5, MTCL2, MTG1, MTNR1A, MTNR1B, MTOR, MUS81, MXRA5, MYH13, MYO1B, NCAPH2, NCDN, NCF2, NFU1, NIN, NKTR, NME1, NOC4L, NRIP2, NSD1, NUDT7, NUP88, NVL, OLAH,
OPRL1, OR1D2, OR1F2P, OR7E19P, OTOF, P2RY10, PCDHB13, PCF11, PCNX1, PCYT1B, PDE10A, PEX13, PGAM2, PGRMC1, PHF20L1, PIM2, PLAAT4, PLK4, PLSCR3, PMEPA1, PMS1, PNLIP, PNLIPRP1, POLR3F, POU3F1,
POU4F3, POU5F1B, POU5F1P3, POU6F1, PPP1R2C, PPT2, PRKACG, PRMT2, PRSS23, PSMB10, PSMD11, PTTG3P, PXDN, PYGO1, RAPGEFL1, RBBP9, RBM10, RCAN3, RDH8, REEP5, REM1, RFTN1, RGS9, RGSL1, RHBDD3,
RND3, RNF185, RNF2, RPN1, RPN2, RUSF1, RXFP3, RYK, SCCPDH, SCIN, SCLY, SCNN1G, SEM1, SETD2, SGCB, SLC11A2, SLC12A8, SLC2A6, SLC33A1, SLC5A4, SLC9A7, SMC1A, SP4, SQSTM1, STAMBPL1,
STX2, SUZ12, SYT17, TAGLN, TAPBP, TAPBPL, TAS2R16, TAS2R7, TCF3, TCF7L1, TEDAR, THTPA, THY1, TIMELESS, TLX1, TM2D1, TMED10, TMEM222, TNP1, TOP1, TOR3A, TP53BP2, TPM1, TRAFD1, TRAPPC4,
TRAV8-3, TROAP, TUBB3, TXNRD2, UBE2D1, UBE2L3, UBE4A, UCP3, ULK4, USP25, USP49, USP5, UTF1, VENTX, VPS13A, VPS4A, WDR11, ZBTB7C, ZMAT4, ZMYM4, ZNF24, ZNF41, ZNF528, ZNF747, ZWINT
